Organism: Homo sapiens
Source: Enrichr library Gene Perturbations from GEO
Set type: genes differentially expressed after knockdown, knockout, mutation or overexpression of the named gene
Resource: http://www.ncbi.nlm.nih.gov/geo/

Up-regulated or higher (183):
ACER3, ADISSP, AFAP1L2, AK6, AKAP12, ANP32A, ARHGAP22, ARHGEF35, ARTN, AURKA, AXL, B3GNT5, BAG2, BCAS2, BCAT1, BORA, CARD10, CCN1, CCN6, CCND2, CCNH, CDC20, CDKN2A, CENPW, CEP15,
CIBAR1, CKAP2L, CNTNAP2, COL4A1, CSF3, CSTF2, CTNNAL1, CTNNBL1, CYCSP52, CYGB, CYP27B1, DCBLD2, DKC1, DKK1, DKK3, DLL1, DNTTIP2, DPYSL3, DUSP5, EHD4, EPN3, ERAP2, ETS1, EXOSC3, EXOSC8,
F2RL1, FAM167A, FAT2, FBN2, FERMT1, FEZ1, FGFBP1, FJX1, FKBP11, FLI1, FOSL1, FRMD4A, FST, GADD45A, GJA1, GNA15, GPR87, GSDME, GSTT1, GTF2H2, HAS3, HMGA2, HNRNPCL2, HS3ST2, HTRA1,
IFITM3, IGFBP7, IL13RA2, IL1A, IL1B, IL24, IRF6, KRT14, KRT5, KRT6A, KRT6B, KRT6C, LIMA1, LOC649330, LPAR1, LPXN, LYAR, MAMDC2, MAOA, MAP3K7CL, MARCHF4, MIR646HG, MMP1, MRPL3, MSANTD3,
MT1F, MT1G, MT1X, MTAP, MTSS1, NDC80, NECTIN3, NIBAN1, NOP56, NRCAM, NUP107, NXN, NXT1, PBDC1, PCSK9, PLAU, PLCH2, POLR3F, PROCR, PROSER2, PRSS23, PRSS3, RAB31, RAB38, RFTN1,
RGS2, RIN2, RPS23, RPS6KA4, RPS7, RTTN, S100A2, SACK1D, SACS, SERPINB2, SERPINE1, SH2B3, SLC25A13, SLC26A2, SLC2A6, SLC31A2, SLC35E3, SLC35G2, SLC5A8, SLFN11, SNAI2, SNAR-A1, SNCA, SNORD12C, SNORD17,
SNORD57, SNORD80, SNORD96A, SNORD96B, SNRPB2, SOCS2, SOX7, SPARC, SPHK1, SRPX, STMN3, SYK, TCEAL9, TFPI2, THBS1, THY1, TIPIN, TMEM156, TNFRSF6B, TPM3P9, TPST1, TPX2, TRAM2, TRIP13, TRMT6,
TRNP1, TSPAN5, TUBB6, UAP1, VRK2, WNT7A, XRN2, ZBED2

Down-regulated or lower (417):
GLS, CD163L1, NME3, CXCL8, TMT1A, H2AC19, HOXA10, SHROOM3, CXXC5, RBM47, TMEM139, MUC1, CREBRF, COX7A1, TMEM219, SIDT2, NRBP2, IL6, CEACAM1, CYP1A1, BAIAP2L2, LPL, CHD9, RAB40B, RPL28,
IFNGR1, PRSS8, FGF2, SOD2, CRIP1, FAP, TRIM2, ALDH5A1, OSGIN2, ROS1, COL8A1, PLAAT4, CYP1B1, WFDC2, CRABP2, S100A9, ABCC3, TMEM42, S100A4, NCCRP1, TSKU, LYPD3, STC1, VGF, FTL,
LCP1, PCMTD1, RNF44, HOXA9, SPRR1A, AKR1C2, CLDN1, CFD, CD70, CEACAM6, POGLUT3, KIF13B, NINJ1, AKR1B1, FBXO32, H2AJ, FUT3, KRT16P2, TNFSF9, ACAA2, LEMD1, GSE1, NOTCH3, PON2, TNFRSF11B,
ELL2, ERRFI1, NOL3, SYNE4, IDH2, MSLN, PAM, BAMBI, UBR5, PTPRK, DEFB1, ABCB6, MAP1LC3B, ATP6V0A1, ASS1, MYEOV, CITED2, SMIM14, RGCC, PLPP2, PIR, SH3PXD2B, PADI4, SLC25A37, TMEM175,
PSCA, HOXA5, GABRE, MIR100HG, SLITRK6, BSPRY, NDUFA3, SCPEP1, RAP1GAP, ATOSA, C1QTNF1, MBOAT7, TNFAIP2, BRI3, PDZK1IP1, RHBDD2, F12, HBP1, SERPINE2, LAPTM4B, ECHDC3, NOX5, GLRX, GNE, ULK1,
PKM, CD14, RERG, KRTCAP3, IGFBP6, PFKFB4, GPI, DECR2, KYNU, ELF3, CHURC1, SOX4, SEMA3C, SLC16A4, NHERF1, VASN, RARRES1, ATP6V0E2, LOX, CYBA, CST6, MVP, EPHX1, P4HTM, IGFBP3,
PTMS, ETFDH, TRIB2, ANPEP, CYFIP2, H2BC5, CHST15, TTYH3, BHLHE40, NCOA7, TMEM132A, S100A8, LXN, PAPPA, LOC93622, PCSK5, AZGP1, MXD4, RNF24, TMEM205, FTH1P3, HES4, CELSR3, MSRB2, CLCF1,
RAB26, ATP6V1B1, BCL6, PXDN, HLA-B, NUCB1, TMEM79, CTSH, ZFP90, SCG5, SLC46A3, ZFPM1, PCBD1, ADGRF1, NAT14, TCTN1, ZC3H12A, DENND11, SERPINA3, ETFB, TMC6, NR4A2, HTATIP2, SEMA6A, BGN,
ALDH3A1, CREG1, ACOX2, FABP4, S100A7, MGP, PPL, SCARNA9, CTXN1, SPTSSA, SIX5, QPCT, SNORA12, ANKRD22, CLIC3, TBL1X, TCN1, COXFA4L3, ACKR3, FTH1, GLMP, KLK5, C5orf46, LCN2, KLHL22,
LOC644936, LAGE3, RNA18S5, ARHGAP32, PLOD1, ABCC2, IRF2BPL, SIPA1L2, H2AC20, RHBDF1, IDH1, SRGN, PI3, SLPI, HS6ST2, H1-2, ANGPT1, FHIP2B, CA9, MLLT11, ARID5B, CSGALNACT1, KRT80, NPEPL1, CNFN,
AKR1B10, EVPL, CYBRD1, MAPK3, PNLIPRP3, PDK4, BCL3, ARK2C, TNS3, TST, AGR2, ERVMER34-1, XIST, CLCA2, ARL14, LIMCH1, HMGCS2, SPRR1B, GPNMB, EXT1, SPOCK1, SLC16A5, NIPSNAP1, NUP210, CYP4X1,
NAMPT, PLAC8, SLC33A2, PGD, NMB, GBP2, PLAAT3, SLC6A14, TNC, AKR1C4, GABARAPL1, MAFB, PDGFC, STC2, GLB1L2, TIMP2, FBXL16, DDIT4L, TMC4, CLN3, SLC11A2, SERPINB4, CDC42EP4, FXYD3, PTGS2,
MFGE8, NME4, NICN1, TMEM45A, TM7SF2, SMIM19, DBNDD1, PINK1, TMEM187, SLC35E2B, LGALS7B, ARSD, DNAL4, ID3, PTOV1, COBL, TP53INP1, UBE2D4, MGST2, BNIP3L, SNCAIP, FAM234A, ACSL1, P3H2, TLR1,
GCNT3, BCKDHA, MANSC1, SERPINH1, CPVL, SLC44A3, DECR1, IRX5, AKR1C3, ATP5MK, SNORD13, TEAD2, YPEL3, IMPA2, CYP24A1, OXR1, LY6E, S100P, CFB, CLDN8, GSTK1, YPEL5, BHLHE41, PITX1, KRT8,
TMEM134, PCED1B, DPP7, CTSO, PTK6, ZNF428, EPHX4, CALB2, PROM2, TMEM125, ITGB2, MALL, ATP6AP1, CPA4, DENND2D, SPACA6, GPX2, TNFRSF21, H2AC18, GDPD3, ITM2C, CKLF, GDF15, TENT5A, TXNIP,
CTSD, WNT5A, CBLB, MARCKSL1, WIPI1, IL17C, TRAPPC6A, CXADR, MFSD1, CHCHD10, SAT1, SEL1L3, SLC38A2, SCOC, KLHL24, LRP3, HSPA1B, GCHFR, GLRB, KRT15, ECH1, SH3GLB2, SQSTM1, CYB5A, ANKRD33,
MGMT, PCOLCE2, PLCXD3, NQO1, KRT24, IRX3, CLDN7, NUPR1, FBP1, AKR1B15, CAT, CA2, MSRB1, E2F2, BTG1, EPDR1, ALDH3A2

Gene set: ATM KD human GSE54268 sample 690
Study: GSE54268
